Organism: Homo sapiens
Source: Enrichr library LINCS L1000 Chem Pert
Set type: genes differentially expressed after treatment with a drug or compound
Resource: https://clue.io/

Up-regulated or higher (35):
- AQP3 (aquaporin 3 (Gill blood group))
- BPHL (biphenyl hydrolase like)
- CD52 (CD52 molecule)
- CD59 (CD59 molecule (CD59 blood group))
- CSTA (cystatin A)
- DSP (desmoplakin)
- FAIM (Fas apoptotic inhibitory molecule)
- FOLR1 (folate receptor alpha)
- FSCN1 (fascin actin-bundling protein 1)
- GBP2 (guanylate binding protein 2)
- GFUS (GDP-L-fucose synthase)
- HS2ST1 (heparan sulfate 2-O-sulfotransferase 1)
- IRS2 (insulin receptor substrate 2)
- KRT14 (keratin 14)
- KRT17 (keratin 17)
- LAMC2 (laminin subunit gamma 2)
- LEF1 (lymphoid enhancer binding factor 1)
- MMP7 (matrix metallopeptidase 7)
- NEBL (nebulette)
- NELL2 (neural EGFL like 2)
- PEG3 (paternally expressed 3)
- PIP (prolactin induced protein)
- RHOBTB3 (Rho related BTB domain containing 3)
- RRAGD (Ras related GTP binding D)
- S100A2 (S100 calcium binding protein A2)
- SCUBE2 (signal peptide, CUB domain and EGF like domain containing 2)
- SDC2 (syndecan 2)
- SLC35F2 (solute carrier family 35 member F2)
- SLC39A8 (solute carrier family 39 member 8)
- SNAI2 (snail family transcriptional repressor 2)
- TFAP2A (transcription factor AP-2 alpha)
- TOX3 (TOX high mobility group box family member 3)
- TRAC (T cell receptor alpha constant)
- TTC3 (tetratricopeptide repeat domain 3)
- TXN (thioredoxin)

Down-regulated or lower (28):
- BEX1 (brain expressed X-linked 1)
- CD24 (CD24 molecule)
- CRELD2 (CRELD disulfide isomerase 2)
- CYP4B1 (cytochrome P450 family 4 subfamily B member 1)
- DCN (decorin)
- DLC1 (DLC1 Rho GTPase activating protein)
- EPHA3 (EPH receptor A3)
- EPHX1 (epoxide hydrolase 1)
- FBLN1 (fibulin 1)
- FBXO21 (F-box protein 21)
- GPX3 (glutathione peroxidase 3)
- GSTA1 (glutathione S-transferase alpha 1)
- HPGD (15-hydroxyprostaglandin dehydrogenase)
- IPO13 (importin 13)
- KDM5D (lysine demethylase 5D)
- MELK (maternal embryonic leucine zipper kinase)
- OLFM4 (olfactomedin 4)
- PLEKHM1 (pleckstrin homology and RUN domain containing M1)
- PLK2 (polo like kinase 2)
- PMM2 (phosphomannomutase 2)
- RGS5 (regulator of G protein signaling 5)
- RPS4Y1 (ribosomal protein S4 Y-linked 1)
- RRBP1 (ribosome binding protein 1)
- SLC27A3 (solute carrier family 27 member 3)
- SPINK1 (serine peptidase inhibitor Kazal type 1)
- TNS1 (tensin 1)
- TSPYL5 (TSPY like 5)
- TXNL4B (thioredoxin like 4B)

Gene list: LJP009 MCF7 24H-SYK-inhibitor-0.37
